Set: Cystic Fibrosis C0010674 mouse GSE765 sample 65
Species: Mus musculus
Database: Enrichr library Disease Perturbations from GEO
Study: GSE765
Set type: genes differentially expressed in disease samples or models against controls
Resource: http://www.ncbi.nlm.nih.gov/geo/

Up-regulated or higher (314):
Igkv4-70, Rpl23a, Pdhb, Rpl13, Jchain, Igkv6-23, Dynll1, Cdc42, Il18bp, Atf4, Lrg1, Ssr3, Ighv1-54, Ero1a, Nutf2, Ndufa11, Sprr2a1, Gpx2, Dmbt1, Ciao2a, Igkv4-59, Smdt1, Rplp1, Eif6, Igtp,
Jund, Xbp1, Rpl37, Slc60a1, Actg2, Csrp1, Prom1, Igkv6-15, Aldoa, Ca4, Psmb3, Hsp90ab1, Pnp, Ighv3-6, Tuba1c, Psmb9, Psme2, Jpt1, Prdx6b, Elob, Igkv1-117, Psma5, Ly6e, Igkv4-72, Igh-VS107,
Snrpe, Rpl19, Rps5, Gorasp2, Irf1, Tagln, Clic1, Tpi1, Tubb5, Ifitm3, H2az1, Sprr2g, Igkv7-33, Mmp7, Pgam1, Lgals1, Skap2, Gm6570, Gsr, Uqcrc1, Abracl, Prr13, Rpl36, H2-Q7, Sprr2i,
Rpl8, Hk2, Tmsb10, Cdkn2b, Rpl13a, Rps3a1, Tspan7, Pnrc2, Fam162a, Tmprss2, Cd38, Sec61g, Muc13, Iglc2, Nhp2, Atp5mj, Cox7a2, Prdx6, Fdps, Eef1a1, Atp6v0c, Mcpt2, Pgk1, Selenot, Arf1,
Igkv12-46, Ceacam1, Btf3, Fuca1, Sqle, Socs3, Ociad1, Irgm2, Lrrc59, Pglyrp1, Snrp1c-ps2, Cog6, Tmem97, Erh, Rpl41, Igkv4-91, LOC382693, Psmb2, Dbnl, Igha, Rpl10, Rps19, Igk-V1, Uqcr11, Rps18-ps6,
Nfkbiz, Ly6a, Gm11353, Rpsa-ps10, Gspt1, Prss32, Rps24, Ldlr, Myadm, Tab2, Atp5f1a, Rpl7a, Mir686, Sec13, Rpl28, Rnaset2a, Cyc1, Eif2s3x, Snrpd2, Smad1, Mrpl51, Pdha1, Hmgn1, Rps7, Ndufb5,
Ighm, Blnk, Rps2, Wdr1, Pfkp, Igkv4-55, Slfn4, Clca1, LOC100045292, Plac8, Pcbp1, Rbbp7, Rpl37a, Bag1, Sptlc2, Arl1, Tmsb4x, Cd74, Ang3, Rab5if, Bcl3, Rfk, Rps17, Ighv7-2, Sprr2e,
Cstb, Rpl27a-ps4, Igkv4-68, S100a10, Hif1a, Cldn7, Ndufs5, BC094435, S100a6, Vasp, Cma2, Rpl3, Igkv4-58, Cebpd, Scd2, Rrbp1, Cox7b, Coro1b, Rbm3, Pigr, Cox5b, Efnb2, Ywhaz, Polr2m, Asns,
Apaf1, Sec61a1, Tomm5, Eif3c, Ckb, Top1, Cox7c, Pabpc1, Coro1c, Reg3g, Saa2, Chchd10, Rps28, Erdr1x, Smpdl3a, Igkc, Uqcr10, Col4a1, Rps23, Ighv1-74, Rpl27a, Gsto1, Papss2, Gm7367, Tat,
Pomp, Pdia3, Suclg1, Ighv10-3, S100a11, Rps15a, Mcpt9, Reg3b, Idi1, Mrpl30, Rps16-ps2, Smad4, Lgals9, Surf4, Txndc5, Slc44a4, Ostc, Cd55b, Rplp0, Acta2, Cfi, Retnlb, Selenof, Psmb8, Shisa5,
Pkm, Fam3d, Hmgcs1, Cldn2, Ndufv1, Rpl22l1, Irf8, Gml2, Atp5mk, Psmd3, Msmo1, Lgals2, Spink4, Sdhd, Ubd, Tuba1b, Bud31, Cnn1, Rack1, Sprr2b, Srsf2, Nop10, Fdft1, Rars1, Ctdsp2,
Uba2, Gm10845, Plp2, Igkv4-71, Uqcrq, Phb2, Rpl34, Rps6, Lmna, Psma6, Defa20, Gml, Mptx1, Ldha, Ccl9, Igkv4-74, H2-Eb1, Slfn2, Nucleolin, Psmb10, Gapdh, Rpl18, Cfl1, Eno1b, Mcpt1,
Rps3, Cdcp1, Ppia, Fam120a, Arpc3, Nfkbia, Cystm1, Rps27a, Igk, Ccnb2, Oxct1, Capza1, Ndufs2, Ybx1

Down-regulated or lower (286):
C1qtnf12, Ccng2, Cyp2d26, Acaa2, Aldh1a1, Ace, Abcd3, Rbp2, Fabp1, Adh1, Defa30, Pck1, Crip1, Anpep, Akr1c13, Cyp2c67, Cyp4v3, Txndc17, Ugt2b5, Mgst1, Slc46a1, S100g, Itln1, Ephx2, Ddc,
Lct, Zfand6, Fth1, Ubl3, Edf1, Slc27a2, Defa26, Aldh9a1, Tcn2, Ugt2b34, Calml4, Defa24, Srebf1, Acsl5, Cyb5r3, LOC674800, Atp5po, Dgat1, Apob, Acadm, Rac1, Sdhc, Ap1ar, Slc25a10, Ppara,
Ces2g, GM19491, Ogdh, Rps11, Apoa4, Lmo7, Cyp3a13, Ftl1-ps2, Mia2, Mgst3, Defa2, Cox7a1, Sfxn1, Slc27a4, Ada, Fos, Fbp2, Defa35, Slc37a4, Hint1, H2bc4, Dnase1, Lamp1, Fmo5, Slc25a15,
Cndp2, Rdh7, Akr1b7, Sult1b1, Fabp6, Oat, Gstt1, Adam28, Acaa1b, Slc34a2, H3f3a, Anxa11, Ccl25, B2m, Cdhr5, Acaa1a, Pttg1ip, Snx3, Prdx5, App, Marchf6, Ptgr1, Hspa8, Sgpl1, Vnn1,
Abcb1a, Gsta4, Guca2b, Tff3, Defa23, AI506816, Ace2, Ell2, Aldh3a2, Faah, Cldn4, Cideb, Por, Hpgd, Spint1, Myl12b, Gm4354, Vil1, Sar1b, Defa17, Rnf167, Phyh, IghmAC38.205.12, Apoc2, Pgrmc1,
Tmem230, Pdk4, Plpp1, Cyp2b10, St3gal4, Pmp22, MARC2, Cyp3a25, Rufy3, Reg3a, Adipor2, Tpt1, Max, Hadh, Scp2, Srsf5, Chpt1, Epcam, Tm4sf5, Apoa1, G6pc1, Slc2a2, Cyp4b1, Akr1a1, Glrx,
Atp5if1, Mpp1, Sst, Gk, Cyb5a, Defa-rs12, Ugcg, Ocm, Hk1, Idh1, Dap, Ppp2r5c, Itm2b, H2az2, Atp1a1, Plec, Aoc1, Dao, Serpinb6a, Calm1, Grcc10, Pepd, Muc17, Dio1, Hadhb, Rmnd5a,
Bsg, Maoa, Cyp4a10, Pdzk1, Mapk6, Aadac, Sec23a, Fabp2, Retsat, Zfp787, Cyp2d12, Rab18, Akr7a5, Zg16, Cubn, Mme, Hsd17b4, Arg2, Slc23a2, Slc51a, H2-Q1, Adamdec1, Gstm1, Enpep, Etfa,
Llgl2, Sult1d1, Lgals3, Esd, Ech1, Serinc3, Ormdl3, Ndrg1, H2-K2, Plin2, Dnaja1, Retreg1, Plbd1, Cat, H2ac6, Slc3a2, GM19558, Abca1, Sgk1, Lonp2, Eif4a2, Cox6c, Fcgbp, Slc3a1, Slc5a1,
Rsrp1, Atl2, H2-Q2, Prxl2a, Slc7a7, Anxa4, Gsk3a, Cpt2, Ugdh, Hspa5, Bkgd, Cmbl, Gpx4, Sptbn1, Akp3, Ubb, Reep6, Cdr2, Ncoa4-ps, Lyz2, Gstk1, Rundc3a, Aldob, Tff2, Fbp1,
Dhrs1, Hsd17b11, Tef, Gpd1, Ahnak, Nherf1, Ptms, Ezr, Dhrs4, Acy3, Azin1, Epn1, Arf5, Nudt4, Fbln1, Xdh, Gstm3, Ahcyl1, Scarb1, Tsc22d1, Slc6a20b, Krt20, Mt2, Gip, Sptssa,
Gtf2b, Ugt1a10, Uqcrb, Cyp3a16, Mttp, Ifngr2, Otc, Ppa1, Sesn1, Cyp3a11
